# PX-12

Organism: Homo sapiens
Source: Enrichr library Proteomics Drug Atlas 2023
Set type: proteins whose abundance changes after treatment with a compound
Resource: https://www.nature.com/articles/s41587-022-01539-0

Up-regulated or higher (149):
SEMA3C, CPTP, RBM48, BIRC5, GTSE1, TNFRSF12A, HAL, SEMA7A, CDT1, LAMC3, TNFRSF10D, ITM2B, CDC6, FBF1, CCDC110, DNPH1, KIF2C, MAGEA12, SERAC1, KIF23, TP53, ATF3, PRC1, BTBD3, TMEM59,
ENO1, KIF11, CDCA8, FUNDC1, PRICKLE3, SYN1, PLEKHA3, LAMC2, IGFBP2, ZNF224, SH3RF2, NAP1L1, ZNRF1, FHIT, HSPG2, F3, NRXN3, CST3, LAMA1, JUN, BAG3, ZGRF1, GJB3, KIF20A, F2,
CLN3, CDCA3, MBP, ARHGAP19, RAD54L, IPMK, TMEM184A, UBE2S, ASPM, ECT2, TDRD9, TROAP, ZFP36L1, PPP1R15A, CPA4, FSTL1, CCNB1, HJURP, CCN2, RNASE4, IGFBP6, LAMB3, AEN, ABCF1, NCKAP1L,
TMOD2, THBS1, COL6A3, CEP104, RNF149, SERPINB8, ARG2, FN1, NPDC1, HBB, PHLDA3, COL12A1, PSMC1, PLD1, SERPINE1, IGFBP5, MAFF, LMBR1, AURKA, MCPH1, CENPF, CLU, EPB41L5, PARP8, IQCJ-SCHIP1,
IGFBP3, KPNA2, RND3, NUSAP1, ANLN, TPX2, SMTN, TMEM205, TAGLN, SELENOK, SGO2, VTN, CNTLN, PRG4, QSOX1, TACC3, DHRS2, SH3BP5, PRR11, F8, SCO1, CPN1, GAS2L3, CREB3L2, HRH1,
KLC3, GPATCH2L, GSTA1, LTBR, NR1D2, PEX2, INCENP, RNASEH2C, CCN1, TMUB1, EMP3, MYH13, CENPE, FOSL1, SH2B3, PLK1, HSPA8, XRCC5, C1QTNF3, KIFC1, F5, EIF2B4, GPR161, TNNI3

Down-regulated or lower (145):
- EHBP1 (EH domain binding protein 1)
- PSMG4 (proteasome assembly chaperone 4)
- FAM117B (family with sequence similarity 117 member B)
- PAXIP1 (PAX interacting protein 1)
- ANKRD13D (ankyrin repeat domain 13D)
- SPIRE2 (spire type actin nucleation factor 2)
- RTL8C (retrotransposon Gag like 8C)
- KRT222 (keratin 222)
- TRAPPC6A (trafficking protein particle complex subunit 6A)
- ESRP1 (epithelial splicing regulatory protein 1)
- ABHD13 (abhydrolase domain containing 13)
- SH3BGRL (SH3 domain binding glutamate rich protein like)
- RCAN1 (regulator of calcineurin 1)
- ATXN2 (ataxin 2)
- SLC25A39 (solute carrier family 25 member 39)
- BOLA1 (bolA family member 1)
- ZNF512 (zinc finger protein 512)
- SCARA3 (scavenger receptor class A member 3)
- COA5 (cytochrome c oxidase assembly factor 5)
- DEDD (death effector domain containing)
- ATF6B (activating transcription factor 6 beta)
- EHF (ETS homologous factor)
- ABHD2 (abhydrolase domain containing 2, acylglycerol lipase)
- CYP24A1 (cytochrome P450 family 24 subfamily A member 1)
- HPCAL4 (hippocalcin like 4)
- ELOC (elongin C)
- HMGB2 (high mobility group box 2)
- TCTN2 (tectonic family member 2)
- SEMA4F (ssemaphorin 4F)
- LPIN2 (lipin 2)
- CIAO2B (cytosolic iron-sulfur assembly component 2B)
- FKTN (fukutin)
- CBY1 (chibby 1, beta catenin antagonist)
- SENP1 (SUMO specific peptidase 1)
- FAT4 (FAT atypical cadherin 4)
- DENND3 (DENN domain containing 3)
- HOXA10 (homeobox A10)
- ZNF37A (zinc finger protein 37A)
- RAB11FIP4 (RAB11 family interacting protein 4)
- PTMA (prothymosin alpha)
- ZNF672 (zinc finger protein 672)
- GABPB2 (GA binding protein transcription factor subunit beta 2)
- SNX8 (sorting nexin 8)
- CADM4 (cell adhesion molecule 4)
- VEZF1 (vascular endothelial zinc finger 1)
- HYLS1 (HYLS1 centriolar and ciliogenesis associated)
- HGH1 (HGH1 cochaperone)
- DERPC (DERPC proline and glycine rich nuclear protein)
- ZNF101 (zinc finger protein 101)
- B2M (beta-2-microglobulin)
- CNTROB (centrobin, centriole duplication and spindle assembly protein)
- BSDC1 (BSD domain containing 1)
- PPARD (peroxisome proliferator activated receptor delta)
- ZNF580 (zinc finger protein 580)
- TTC39A (tetratricopeptide repeat domain 39A)
- MYH15 (myosin heavy chain 15)
- LTBP1 (latent transforming growth factor beta binding protein 1)
- SEMA4D (semaphorin 4D)
- METTL25 (methyltransferase like 25)
- HMGN4 (high mobility group nucleosomal binding domain 4)
- RPL26 (ribosomal protein L26)
- PDCD4 (programmed cell death 4)
- ZNF623 (zinc finger protein 623)
- SLC22A23 (solute carrier family 22 member 23)
- MT1X (metallothionein 1X)
- PHF1 (PHD finger protein 1)
- VDR (vitamin D receptor)
- DIXDC1 (DIX domain containing 1)
- AKNA (AT-hook transcription factor)
- RGN (regucalcin)
- SEMA6B (semaphorin 6B)
- AOC1 (amine oxidase copper containing 1)
- ATP5F1D (ATP synthase F1 subunit delta)
- GLG1 (golgi glycoprotein 1)
- MAPKBP1 (mitogen-activated protein kinase binding protein 1)
- TFDP2 (transcription factor Dp-2)
- RASSF2 (Ras association domain family member 2)
- CDK8 (cyclin dependent kinase 8)
- MOCS2 (molybdenum cofactor synthesis 2)
- CREG1 (cellular repressor of E1A stimulated genes 1)
- DNAH5 (dynein axonemal heavy chain 5)
- CCDC91 (coiled-coil domain containing 91)
- TANC2 (tetratricopeptide repeat, ankyrin repeat and coiled-coil containing 2)
- FKBP1A (FKBP prolyl isomerase 1A)
- NME6 (NME/NM23 nucleoside diphosphate kinase 6)
- EVL (Enah/Vasp-like)
- KMT2E (lysine methyltransferase 2E (inactive))
- SDC1 (syndecan 1)
- TMEM39B (transmembrane protein 39B)
- IRF2 (interferon regulatory factor 2)
- ATXN7L3 (ataxin 7 like 3)
- FAN1 (FANCD2 and FANCI associated nuclease 1)
- DCUN1D4 (defective in cullin neddylation 1 domain containing 4)
- SORL1 (sortilin related receptor 1)
- ATF7 (activating transcription factor 7)
- ACSL6 (acyl-CoA synthetase long chain family member 6)
- TRIR (telomerase RNA component interacting RNase)
- PAQR7 (progestin and adipoQ receptor family member 7)
- GTF2IRD1 (GTF2I repeat domain containing 1)
- RAB11A (RAB11A, member RAS oncogene family)
- SP100 (SP100 nuclear body protein)
- ZKSCAN2 (zinc finger with KRAB and SCAN domains 2)
- PRDM16 (PR/SET domain 16)
- PPP1R13B (protein phosphatase 1 regulatory subunit 13B)
- MTUS1 (microtubule associated scaffold protein 1)
- ZNF16 (zinc finger protein 16)
- H3C1 (H3 clustered histone 1)
- HYKK (hydroxylysine kinase)
- NDRG2 (NDRG family member 2)
- TNS2 (tensin 2)
- AXIN1 (axin 1)
- GEMIN7 (gem nuclear organelle associated protein 7)
- BAIAP3 (BAI1 associated protein 3)
- NMU (neuromedin U)
- ATOX1 (antioxidant 1 copper chaperone)
- RUBCN (rubicon autophagy regulator)
- LRFN3 (leucine rich repeat and fibronectin type III domain containing 3)
- HDAC1 (histone deacetylase 1)
- TRAF5 (TNF receptor associated factor 5)
- FZD1 (frizzled class receptor 1)
- MSX1 (msh homeobox 1)
- TFCP2L1 (transcription factor CP2 like 1)
- UBE2E2 (ubiquitin conjugating enzyme E2 E2)
- POLE4 (DNA polymerase epsilon 4, accessory subunit)
- NFE2L3 (NFE2 like bZIP transcription factor 3)
- ZCCHC17 (zinc finger CCHC-type containing 17)
- PEG10 (paternally expressed 10)
- SNX16 (sorting nexin 16)
- EPB41L1 (erythrocyte membrane protein band 4.1 like 1)
- MIEF1 (mitochondrial elongation factor 1)
- OSBPL1A (oxysterol binding protein like 1A)
- TNFRSF6B (TNF receptor superfamily member 6b)
- PCLO (piccolo presynaptic cytomatrix protein)
- SLC25A28 (solute carrier family 25 member 28)
- SPICE1 (spindle and centriole associated protein 1)
- ADAM19 (ADAM metallopeptidase domain 19)
- GPATCH4 (G-patch domain containing 4 (gene/pseudogene))
- FCHO1 (FCH and mu domain containing endocytic adaptor 1)
- PITX2 (paired like homeodomain 2)
- MYPOP (Myb related transcription factor, partner of profilin)
- TMEM248 (transmembrane protein 248)
- BBX (BBX high mobility group box domain containing)
- PHC1 (polyhomeotic homolog 1)
- ALKBH7 (alkB homolog 7, RNA demethylase)
- NIPA1 (NIPA magnesium transporter 1)
